CPC006 EFO27 6H-BRD-K17140735-11.1
Homo sapiens, Enrichr library LINCS L1000 Chem Pert

Set type: genes differentially expressed after treatment with a drug or compound
Resource: https://clue.io/

Up-regulated or higher (93):
AIF1, AK2, ANAPC5, ANXA2P2, AQP1, ARHGAP33, ARHGAP35, ARL4D, ASPM, ATP2B2, ATP5F1D, AURKA, BCL2, CACNA1G, CAPZA2, CCHCR1, CCND1, CD163, CD24, CDC27, CDC45, CMAS, COPS8, COQ8A, CRAT,
CRELD2, DICER1, DNAI2, DTNA, DUSP5, DUSP7, EDN1, ERG, FBXL12, GABBR2, HAVCR1, HEBP1, HLTF, HNF4G, HSP90B1, ICOS, IGFBP1, INHBE, INSL6, ITM2B, KCND3, KCNJ12, LAMB4, LHCGR, LIMCH1,
LOC100508797, LOC220594, LONP2, MAGI1, MAP2K2, MARCKS, MEIS3P1, MNAT1, MYCBP, NBR1, NCR3, NISCH, NOX4, NR2E3, NR3C1, NRCAM, OGFRL1, P4HTM, PHKB, PLSCR2, POLR2B, PPP1R14B, PPP1R9A, PRP4K, PTMA,
PVR, RFX1, RIMS2, RPL31, SLC29A1, SLC30A10, SMYD3, SYNRG, TADA3, TBC1D1, TIMM44, TNFAIP8, UBAP2L, ZNF354A, ZNF430, ZNF768, ZNF783, ZNHIT6

Down-regulated or lower (63):
SMC3 DHRS2 TPM1 BBIP1 PCLAF CLUL1 FOXO4 DRAP1 BCAT2 EGFR IL1B DEGS1 GLCE ID2 ALOX5AP GABRR2 ZNF862 ASB1 RAB27A COL8A1 FBXO5 GATA3 ZNF821 RTN2 CALM1
ERBB2 C1orf56 NGRN NPC1 RADX DHRS7B TXNL4B ACOT7 IPO13 LINC00574 NFKBIE EMC9 OXCT1 BCL7A EIF3H CCDC88A H2AC8 SKP1 NALF2 CD55 TLE1 TFDP1 CENPM C2 GNPTAB
COPB2 GTF2H5 CTTN FPGS ARHGAP25 ART3 ZNF83 BABAM2 STAT5B ARL1 ADK FBXW4P1 MBNL1
